# CPC005 A549 24H-propentofylline-10.0

Organism: Homo sapiens
Source: Enrichr library LINCS L1000 Chem Pert
Set type: genes differentially expressed after treatment with a drug or compound
Resource: https://clue.io/

Up-regulated or higher (49):
- ABI2 (abl interactor 2)
- APMAP (adipocyte plasma membrane associated protein)
- ATP6V0A1 (ATPase H+ transporting V0 subunit a1)
- AVEN (apoptosis and caspase activation inhibitor)
- CBLL1 (Cbl proto-oncogene like 1)
- CCDC91 (coiled-coil domain containing 91)
- CCND1 (cyclin D1)
- CD163 (CD163 molecule)
- CEP76 (centrosomal protein 76)
- CGA (glycoprotein hormones, alpha polypeptide)
- CYCS (cytochrome c, somatic)
- DICER1 (dicer 1, ribonuclease III)
- DTNA (dystrobrevin alpha)
- DTX2 (deltex E3 ubiquitin ligase 2)
- FSD1 (fibronectin type III and SPRY domain containing 1)
- GCLC (glutamate-cysteine ligase catalytic subunit)
- HAVCR1 (hepatitis A virus cellular receptor 1)
- IFT122 (intraflagellar transport 122)
- IL16 (interleukin 16)
- INPP5B (inositol polyphosphate-5-phosphatase B)
- IQGAP1 (IQ motif containing GTPase activating protein 1)
- KAZN (kazrin, periplakin interacting protein)
- KCNQ2 (potassium voltage-gated channel subfamily Q member 2)
- KIAA0509
- MAPK1IP1L (mitogen-activated protein kinase 1 interacting protein 1 like)
- MLEC (malectin)
- MTMR1 (myotubularin related protein 1)
- MYCBP2 (MYC binding protein 2)
- NCAPD2 (non-SMC condensin I complex subunit D2)
- NFKBIB (NFKB inhibitor beta)
- NPRL3 (NPR3 like, GATOR1 complex subunit)
- PPFIBP2 (PPFIB scaffold protein 2)
- PRDM16 (PR/SET domain 16)
- PROM1 (prominin 1)
- PRR14 (proline rich 14)
- RAD9A (RAD9 checkpoint clamp component A)
- RPA1 (replication protein A1)
- RREB1 (ras responsive element binding protein 1)
- ST8SIA3 (ST8 alpha-N-acetyl-neuraminide alpha-2,8-sialyltransferase 3)
- TAFAZZIN (tafazzin, phospholipid-lysophospholipid transacylase)
- TBX2 (T-box transcription factor 2)
- TCP11L1 (t-complex 11 like 1)
- TCTN3 (tectonic family member 3)
- TJAP1 (tight junction associated protein 1)
- TRAP1 (TNF receptor associated protein 1)
- USP15 (ubiquitin specific peptidase 15)
- ZBTB24 (zinc finger and BTB domain containing 24)
- ZXDB (zinc finger X-linked duplicated B)
- ZXDC (ZXD family zinc finger C)

Down-regulated or lower (40):
ACSBG1, ANKRD12, AP3S2, ARHGAP25, ARHGAP35, ARL4C, ARTN, ATP1A1, B3GALT1, BID, BRCA2, CALM1, CENPS, CEP135, CGGBP1, CGREF1, CHRNG, CLN3, CNOT2, DCP1A, DDX60, DENR, EHD1, ERAP1, ERG,
FAM149B1, FKBP4, GNAT1, GOLPH3L, GPC1, GREM2, HDAC6, HES1, IPO13, KIF14, NOLC1, OPLAH, PTGDR2, RETREG2, TMEM267
